Gene list: erastin-6364
Species: Homo sapiens
Database: Harmonizome dataset CMAP Signatures of Differentially Expressed Genes for Small Molecules
Set type: small molecule perturbation
Association: gene-small molecule associations by differential expression of gene following small molecule perturbation
Measurement: gene expression by microarray

Increased expression (98):
ACRV1 ADAMTS12 ALOX12 ALOX12B ALOX5 AMPD1 AMPD3 ARL4C ARSA BET1L CA5B CAPN10 CCL5 CD52 CDC5L CHAC1 CILP CLCN4 CLIC5 COL16A1 CPA4 CSTF2T CYLD DCAKD DNAH17
DPF1 DTNB DYM EXOSC2 FCAR FLOT1 FRMD1 FRZB GABARAPL1 GLYR1 GPRIN2 GPX2 GRM2 HFE HHAT HOXA10 HOXA4 IBTK IL11 INHBE KCNJ14 KCNJ15 KCNMA1 KCNMB4 KIFC3
KLF12 KLF3 LAT2 LILRA6 LMTK1 MCF2L2 MED25 MIR9-1HG N4BP2L2-IT2 NDOR1 NECTIN1 NEDD4L NME5 NUPR1 OXCT2 PCDHB12 PDE8B PDK4 PFKFB1 PIGC PIK3CD PLCB2 POM121L2 RARB RASAL2
RPL7 SHMT1 SHOX2 SLC11A1 SLC13A2 SLC4A4 SLC7A11 SNTG1 SPN SRC STAB1 STK24 STOML1 SUGP1 TAOK1 TCF4 TENM4 TLR2 TNFRSF25 TSSK2 WFDC2 ZNF646 ZNF771

Decreased expression (97):
ADAMTS13 ADGRB2 AQP7 ARID5A ATG10 BST1 C11orf16 CCL16 CCRL2 CCZ1 CD244 CDON CFP COL9A1 CPLX2 CRYGD CT55 CTSE DOK5 DSPP ELAVL4 EPHB6 ETV4 EXTL1 F2RL3
FOXJ1 FRMPD1 FSCN1 GJD2 GPR183 GPR3 GRM4 GTPBP10 H2AC13 HAMP HERC3 HEYL HOXB2 HSF4 INE1 KCNA2 KCNN1 KCNS1 KHDRBS3 KLHL25 KLK12 KRT38 KRT83 LEFTY1 LIM2
LLPH LONRF3 LSP1 LYZ MALL MCC MMP10 MOGAT2 MUC2 MXRA8 MYLK NAALAD2 NNAT NT5M NTN3 PAX1 PCOLCE PHEX PLG PRO2964 PROX1 PTPRN PTPRS QPCTL ROR2
RPS2P45 SKI SLC17A2 SLC22A14 SLC9A3 SLCO1B1 SPINK2 SSTR5 STMN4 STRN TAT TBXT TCTN2 TMEM8B TONSL TRIM58 XDH ZBTB7B ZMAT4 ZNF428 ZNF506 ZNF639
